# RNFT1

Organism: Homo sapiens
Source: CM4AI KOLF21J CRISPRi Gene Perturbation Atlas, Harmonizome

Up-regulated genes (254):
ABCA4, ABCG5, ABHD4, ABO, ACADL, ADAM21, ADIG, ADTRP, AKR7A2, ALDH1B1, AMIGO1, ANKRD33, ANKS4B, APOA1, APOBEC3G, APOC2, ARHGEF28, ARL11, ASCL1, ASGR2, ATOH7, AXDND1, B3GNT8, BBS9, BEAN1,
BMP3, BMX, BSND, BTC, C22orf42, C5orf52, CABP4, CALHM5, CCDC157, CCNP, CD101, CD300LF, CD33, CDC20B, CDC37, CDK5R2, CDKL4, CDKN2C, CDKN2D, CEMP1, CENPI, CFAP119, CFAP61, CFAP73, CFTR,
CHIT1, CHRND, CLCF1, CLDN22, CLEC18B, CLIC5, CLIP4, CNR2, COPE, COQ8B, CX3CR1, CXCL16, CXorf58, CYBB, CYP2C19, DAO, DAW1, DCST1, DNAH1, DPEP1, DYNC2I2, EOLA1, EQTN, ERG28, ERVV-1,
ETFA, EXOC3L1, FAH, FAM3D, FAM86B2, FBXO39, FCN3, FLACC1, FMO2, FOXD1, FOXE3, GABRA4, GBA3, GCKR, GJB3, GJC2, GNG14, GOLM2, GPR6, GPR62, GRAP, GSTM2, GUCY1A1, H3C2, HAL,
HEMGN, HENMT1, HES3, HLX, HMGB4, IL17RA, IL2RA, INPP5D, IRX1, ITGB2, ITGB3, ITIH2, ITPKA, KCNJ4, KCNV2, KLK6, KRTCAP3, KY, LAMTOR1, LCN12, LENG8, LGALS7B, LIPA, LRRC25, LRRC71,
LRTM2, LY6G6C, MAN2C1, MC5R, MCRIP2, MEF2B, MEP1A, MINAR2, MKRN3, MMRN2, MOG, MPIG6B, MPP4, MROH5, MUC1, MUC20, MYADML2, MYC, NCKAP5L, NEURL1B, NGFR, NIPAL4, NKX2-4, NLRC3, NLRP3,
NOBOX, NOX3, NPIPB7, NPM2, NRN1, NSMF, NT5DC4, NTMT2, OOSP3, OPTC, OR51I2, OR56A4, OTUD6A, PABPC1L2B, PATE1, PATE2, PCDHB4, PCDHGA7, PDXP, PEX12, PGAM2, PGLYRP2, PGPEP1L, PGR, PKD2L1,
PLA1A, PLAAT2, PLCH2, PLEKHG4B, PRAG1, PRDM2, PRSS21, PSG9, PTH2, PTPN21, PTPN22, PVALEF, RAMP3, RAPSN, RASL10B, RLBP1, RNF167, RNF212, RNF222, ROPN1B, RTBDN, S100A5, S100P, SCNN1D, SEC11A,
SELENOK, SELL, SEPTIN12, SGCZ, SLC22A6, SLC25A51, SLC52A1, SLC5A7, SLFN14, SNAI2, SPAAR, SPINK4, SPMIP11, SRRM5, SSC5D, SULT1C4, TAF1A, TBX22, TCTN1, TDRD10, TECRL, TEK, TEX101, TEX29, TEX53,
TGM6, THOC3, THTPA, TICRR, TIMM13, TLR3, TMA7B, TMEM151A, TMEM179, TMEM235, TMEM86A, TNFRSF25, TRIB2, TRPM2, TRPM5, TSNAXIP1, TSPAN19, TUBB8, TUNAR, TXNDC8, UBE2V1, UROC1, VPS54, WDR45B, XCL2,
ZBED5, ZCCHC18, ZFP36L1, ZNF205
